Organism: Rattus norvegicus
Source: Enrichr library DrugMatrix
Set type: genes differentially expressed in rat or human cells and tissues after a compound
Resource: https://ntp.niehs.nih.gov/drugmatrix/

Up-regulated or higher (272):
Nedd4, Eln, Myadm, Ibsp, Acadvl, Man1c1, Rps15, Col6a3, C1h19orf12, Manf, Col4a1, Eif3a, Cisd3, Septin2, Dgat2, Pgam1, Adrm1, Inha, Ucp2, Msl2, Itm2c, Tagln, Araf, Ppa1, Hrg,
Mag, Prdx2, Wipf1, Ldhal1, Cox5a, Wipf3, Mlycd, Popdc2, Echs1, Ramp2, Phospho1, Timm23, Aifm1, Cavin1, Rab11a, Pgap6, Mlip, Cidea, Ccdc80, Nrep, Pecam1, Col4a5, Ppp2r1b, Akap1, Isca1,
Tcf4, Rrp7a, Arap1, Fth1, Pts, Cfl1, Dkk3, Pmpca, Pten, Stmn1, Pdk4, C1qbp, Anp32a, Dusp7, Snrnp27, Eif4e2, Ctsd, Mybpc3, Hnrnpa1, Tmem222, Tns1, Sln, Cox15, Cd48, Lypla1,
Pcsk6, Cyb5b, Vps51, Csde1, Pcmtd2, Pcolce, Hmgb2, Ldha, Pola2, Sptbn1, Stard7, Ndufa3, Slc25a4, Sf3b2, Csrp1, Nptxr, Hspg2, Fez2, Pacsin2, Get4, Hspa5, Tagln2, Hmga2, Trak1, LOC685548,
Depp1, Cox14, Isoc2b, Pabir1, Abi3bp, S100b, Dek, Cdipt, Ddx6, Mavs, Timm17a, Cd63, Stat2, Bckdhb, Ppp1r3c, Rgs5, Tmed2, Dab2ip, Cox6a2, Adam10, Poglut3, Wapl, Folh1, Gpx3, Ccng1,
Zeb1, Flna, Hspb7, Tle5, Il2rg, Tfg, Gda, Usp18, Coa5, Rere, Prph, Tmem184b, Rbbp7, Ndufb10, Anxa5, Mfap5, Arhgef7, Clec4a3, Grpel1, Col6a1, Tmed10, Glul, Ankrd9, Tek, Pde2a,
Bckdk, Galnt2, LOC100910973, Mmrn2, LOC100125365, Irf7, Npm1, Col5a1, P4hb, Klhl7, S100a4, Ucp1, Rack1, Babam2, Rpl6, Klf9, Srsf11, Fech, Atf3, Fhl1, Dusp3, Lgals3bp, Acsl1, Src, Ghdc,
Sec11a, Thada, Calm3, Ubr4, Sod2, Fh, Pecr, Rexo2, Pitpnb, Selenow, Cav1, Samm50, Rpl39, Gnb1, Plcg1, Gpcpd1, Sgta, Baat, Guk1, Adora3, Arhgap21, Sars1, Nid1, Tmem14c, RGD1561181,
Casq2, Mrps7, Plekhb2, Plpp7, Dao, Pla2g5, Tob2, Fhl2, Itpr3, Hand1, Sdhd, Mrps5, Atp5mc2, Bdkrb1, Arf5, Resf1, Ltbp4, Dyrk2, Atosb, Qki, Ndufs7, Samd9, Sert1, Gask1b, Xab2,
Kmt5a, Dlat, C1qa, Akt1, Nexn, Tsc22d4, Myh9, Med1, Dusp2, Atp5mc3, Chmp5, Pacsin3, Dsp, Suclg1, Myh11, Sumo3, Cops4, Sparcl1, Ptgis, Smad5, Pdlim5, Tpm4, Psma5, Fkbp1a, Sh3bgr,
Glod5, Igfbp5, Tpm2, Slc25a3, Lix1l, Txndc15, Rps3a, Sparc, Lamtor1, Oas1k, Phb2, Isg20l1, Timp4, Sulf2, Foxa3, Mrfap1, Capn15, Bzw1, Ppp4r1, Inhbe, Acad8, Canx

Down-regulated or lower (328):
Abra, Acaa2, Acadl, Acadm, Acads, Acat1, Acot13, Acss2, Acta1, Actn2, Acy1, Adprhl1, Agl, Ak3, Akr1a1, Akr1b1, Alas1, Aldh6a1, Anapc11, Ankmy2, Ankrd10, Ankrd13c, Apoo, Arid2, Arl6ip5,
Arl8b, Arpc1a, Atp1b1, Atp5f1a, Atp5f1c, Atp5f1d, Atp5pb, Atp5po, Atp6v1f, B3galnt1, Bag3, Bola1, Bpnt1, Bsg, Btbd1, Btg2, C20h6orf136, Card19, Carhsp1, Casq1, Ccni, Cd74, Cdk19, Cdv3l1, Cfap20,
Chpt1, Cisd1, Ckm, Clic2, Clic5, Clk4, Clpp, Clu, Cog3, Cops6, Cops9, Coq10a, Cox17, Cox18, Cox7a2l, Cox7b, Cox8b, Cpd, Cpt1b, Cpt2, Crat, Cryab, Cs, Csrp3, Cstb,
Ctnnal1, Ctsf, Cxxc5, Cycs, Dcn, Dctn5, Dcxr, Ddi2, Ddit4l, Degs1, Dennd5a, Dffa, Dhrs7c, Dlc1, Dlgap2, Dmac1, Dmac2, Dnpep, Dph3, Dram2, Echdc2, Ehd2, Eif3g, Eif3h, Eif5,
Fabp4, Fahd2a, Fam111a, Fam89b, Fbh1, Fmc1, Folr1, Fos, G0s2, Gbe1, Gja1, Grn, Gspt1, Gstp1, Gtf2h5, Habp4, Hadh, Hadhb, Hao2, Hcfc1r1, Hhatl, Hibadh, Hikeshi, Hk1, Hprt1,
Hsbp1, Hspa8, Hspb6, Htra3, Icam1, Idh3g, Ifrd1, Ing4, Inpp5a, Itgb1bp2, Ivd, Jup, Kcnk3, Kgd4, Klc1, Klf4, Kmt2b, Kpna3, Lage3, Lamp1, Lamtor2, Laptm4b, Ldaf1, Ldhb, Lgals3,
Lias, Lmcd1, Lmod2, LOC312678, LOC494529, LOC690109, Lrrfip2, Ltap1, Luc7l2, Macrod1, Marchf6, Mcee, Mdh1, Mfge8, Mgat3, Mgp, Mpc1, Mrpl11, Mrpl15, Mrpl16, Mrpl27, Mrpl3, Mrpl30, Mrpl41, Mrpl42,
Mrpl53, Mrps14, Mrps24, Mrps25, Mrps35, Mrps9, Msrb1, Mtch2, Mtus1, Mtx2, Myl3, Nap1l4, Ndrg4, Ndufa5, Ndufaf3, Ndufb11, Ndufb5, Ndufb7, Ndufb8, Ndufs2, Ndufv2, Nfe2l2, Nfib, Nlgn2, Nme2,
Nnt, Nomo1, Npc2, Nr0b2, Nrbp2, Nudt21, Nudt4, Otud4, Oxa1l, Pacc1, Park7, Pcbp1, Pcca, Pccb, Pde4dip, Pdlim3, Penk, Perp, Pgk1, Pkig, Pklr, Plbd1, Pln, Pnpla2, Pnrc1,
Ppfibp1, Ppp1cb, Prodh1, Psenen, Psma2, Psmb10, Psmb3, Psmb7, Psmc1, Psme1, Psme4, Ptp4a3, Ptpn11, Pyroxd2, Rabl6, Ran, Rangrf, Rbis, Rela, Retreg1, Retsat, RGD1564906, Rmnd5a, Rnase4, Rnf7,
Rpl12, Rpl21, Rpl23, Rpl29, Rpl32, Rpp30, Rps10, Rps11, Rps17, Rps20, Rps6, Rps8, Rrad, Rtl8a, Rxrg, S100a16, Scp2, Sdcbp, Selenof, Selenop, Serf2, Serpina3c, Slc35f5, Slc4a1ap, Slc4a3,
Snapin, Snx3, Son, Sorbs1, Sorbs2, Spink8, St3gal6, Swi5, Sypl1, Tacr1, Tbca, Tcea3, Tcp11l2, Tfam, Tfrc, Tgm2, Tie1, Timm10, Timm8a1, Tm9sf2, Tmem126a, Tmem134, Tmem150a, Tmem256, Tmem80,
Tmod3, Tnfsf12, Tnni3, Tpbg, Tpt1, Trex1, Tuba1b, Tubb4b, Txn1, Txnip, U2surp-ps1, Ubl3, Ugp2, Uqcc2, Uqcrc2, Uxt, Vamp5, Vdac2, Vegfa, Vps29, Wdr83os, Wsb2, Xirp1, Ybx1, Ywhah,
Zfand6, Zfp330, Zfp36l1

Gene set: Irinotecan-5 mg/kg in Saline-Rat-Heart-1d
